Organism: Mus musculus
Source: Enrichr library Gene Perturbations from GEO
Set type: genes differentially expressed after knockdown, knockout, mutation or overexpression of the named gene
Resource: http://www.ncbi.nlm.nih.gov/geo/

Up-regulated or higher (381):
1110038F14Rik, 1200016E24RIK, 2210419D22Rik, 2410006H16Rik, Abracl, Acod1, Acp5, Adora2a, Adrm1, Alcam, Aldh1a2, Anxa3, Apobec3, Arhgdib, Arln, Arpc1b, Arpc3, Arpc4, Arrdc3, Asah1, Atf1, Atp5f1a, Atp5f1d, Atp5f1e, Atp5mc2,
Atp5mc3, Atp5me, Atp5mf, Atp5mj, Atp5mk, Atp5pf, Atp6v1f, AW112010, B230337E12Rik, Basp1, Bax, BC004004, Bhlhe40, Birc3, Btf3, Bud31, C030046G05, C9orf72, Ca13, Calm2, Cpb1, Casp4, Ccl17, Ccl3, Ccl4,
Ccl5, Ccnl1, Ccr7, Cct2, Cd1d1, Cd200, Cd274, Cd3d, Cd40, Cd52, Cd69, Cd81, Cd9, Cel, Cela1, Cela2a, Cela3b, Chchd1, Cited2, Clec4d, Clk1, Clps, Cmtm6, Cnbp, Cnih1,
Cnppd1, Cops9, Cox4i1, Cox5b, Cox6b1, Cpa1, Cpa2, Crip1, Csnk2b, Cst3, Ctla4, Ctrb1, Ctrc, Ctrl, Cwc15, Cxcl1, Ddit4, Ddx21, Defa24, Dennd5a, Denr, Dtx3l, Dusp5, E430024C06RIK, Ebi3,
Eif3h, Elob, Elovl5, Erh, Fabp5, Fam107b, Fam168b, Fau, Fbxl14, Fbxw11, Fnip2, Furin, Fxyd5, Gadd45b, Gbp2, Gm10221, Gm10269, Gm10335, Gm10401, Gm10709, Gm11847, Gm12191, Gm12508, Gm5526, Gm6788,
Gm8225, Gmfg, Gsto1, Gsr, Gzma, H2-L, H2-Q7, H3f3b, Hars1, Hax1, Hbb-b1, Helz2, Hmgcs1, Hnrnpa0, Hsbp1, Hspa5, Hspe1, Idi1, Idnk, Ido1, Ifi209, Ifi27l2a, Ifit1, Ifitm3, Ifrd1,
Igf2bp2, Igkv12-46, Igkv6-15, Iglc2, Il1b, Il22, Il2ra, Il4i1b, Il6, Irf4, Iscu, Isg15, Isg20, Jdp2, Kansl2, Kbtbd2, Kctd9, Kdelr2, Kdm6b, Klhl9, Klk1, Klk1b9, Krtcap2, Lad1, Lamp1,
Larp4b, Lgals1, LOC100045866, LOC100503055, LOC100503721, LOC433053, Lst1, Ly6a, Ly75, Lyn, Lyrm4, Man1a, Map2k1, Max, Micu2, Mirlet7d, Mrpl24, Mrpl52, Mrps18c, Myl12b, Myl6, Mylk, Naca, Nap1l1, Nap1l4,
Ncoa7, Ndufa1, Ndufa13, Ndufa2, Ndufa3, Ndufa5, Ndufs3, Nedd8, Nfil3, Nfkbiz, Nopchap1, Nploc4, Nup88, Oas1a, Oaz1-ps, Osbpl8, Ost4, Ostm1, Parp9, Pcbp1, Pcna, Pet100, Pfdn5, Pla1a, Pla2g7,
Plaat3, Pnliprp1, Pnliprp2, Pnp, Pomp, Ppib, Prelid3b, Prex1, Procr, Prss2, Psenen, Psma2, Psma7, Psmb10, Psmb3, Psmb5, Psmb6, Psmb9, Psmd12, Psmd14, Psme1, Psme2, Ptgs2, Ptma, Pttg1,
Rab21, Rab32, Rack1, Ramp3, Rap2b, Rapgef2, Rassf3, Rdx, Reg1, Reg2, Rfk, Rgs1, Rilpl2, Rnase1, Rnf111, Rnf213, Rpl10a, Rpl11, Rpl12, Rpl14, Rpl14-ps1, Rpl17-ps10, Rpl18, Rpl18a, Rpl19,
Rpl23a, Rpl24, Rpl26, Rpl27, Rpl28, Rpl32, Rpl35, Rpl35a, Rpl36, Rpl36al, Rpl36a, Rpl37a, Rpl7a, Rpl8, Rplp0, Rplp1, Rplp2, Rps10, Rps12, Rps14, Rps15, Rps17, Rps18, Rps18-ps6, Rps2, Rps21,
Rps23, Rps27l, Rps28, Rps5, Rps7, Rps8, Rras2, Rsad2, Rsl24d1, Samd9l, Sar1b, Sat1, Scamp3, Sdc4, Sdcbp, Sec61b, Sec61g, Selenow, Sem1, Sema4d, Senp3, Sephs2, Serp1, Serpinb9b, Sgk1,
Shkbp1, Slc71a2, Slfn2, Slfn8, Slirp, Slpi, Smap2, Smarcd2, Smim3, Snrnp27, Snrpd2, Snrpe, Snrpg, Snx18, Srp54a, Srp9, Srsf5, Ss18l2, Stat1, Stx7, Sumo1, Sumo2, Supt4b, Swap70, Sycn,
Taldo1, Tapbp, Tasor, Tes, Tex30, Tfe3, Tgtp1, Tma7, Tmem154, Tmsb10, Tor1aip1, Traf1, Trim30a, Tspan13, Tubb5, Txnip, Ube2n, Ubl7, Upf1, Uqcrfs1, Uqcrh, Usp18, Vasp, Vbp1, Vcp,
Ythdf2, Zbp1, Zbtb18, Zc3h12d, Zg16

Down-regulated or lower (219):
Eef1a1, Cd53, Gltp, Dmxl2, Atp6v1d, Shisa5, Malat1, Prdx1, Ccl22, Fkbp3, Ubc, LOC100504949, Efhd2, Wasf2, Lilrb4a, Ptges3, Tmed9, Brd9, Cd24a, S100a11, Tomm22, Morf4l1-ps1, Gm4354, Zfp36l1, Rpl38,
Cdkn1a, GM2485, Selenop, Gnai2, Stk24, Rpl39, Igkv6-23, Adcy7, Nherf1, Zfp263, Iqgap1, Syngr2, Smpdl3a, Malt1, Paxbp1, Sptan1, Cmip, H1f2, Jchain, Ptger4, Pik3r5, Pcif1, Pacsin2, Creg1, Gm3150,
Cox17, A130040M12Rik, Rps24, GM20253, Hmgn1, Csf2rb2, Itgae, Pkig, LOC100048552, Thy1, Ifitm1, Gpr137b, GM3601, Rpl13, Emc4, Hnrnpk, Rpl17, Jtb, Cat, Cfl1, Gdi2, LOC100503186, G530011O06Rik, 1200015M12Rik, Dennd11,
P2ry14, Prrc2b, Igkv8-30, Clec7a, Gm7536, 2700079J08Rik, Ywhaz, Hspa1b, Plin2, Cstb, H2-Q6, Cytip, Fmnl2, Appl2, Eif5a, Chaserr, Rpl15, Eno1b, S100a6, Zfp384, Pabpc1, Atp11b, Gm19579, Lgals3, Rps6-ps4,
Slc2a1, Pik3cg, Sfxn3, Slc30a9, Abcb1a, Rpl37rt, Igha, Gm2897, Gm16374, Gm10268, Cd3e, Cd83, Frrs1, Rps11, Oasl2, H2-Aa, Dgka, Gm8203, Map3k12, Rpl10, Hmgb1l, Pdcd4, Eef1b2, Ftl1, Emilin2,
Msn, Mark2, Il7r, 3930401B19Rik, Ankrd13a, Ric1, Rsrp1, Csf2rb, Clic4, Ldha, Rpl27a, B2m, Arf6, Stk4, Mcl1, Gm16409, Rps27a, Adam8, Defa5, Myh9, Gm13363, Tmsb4x, Rpl13a, Ccr1, Rpl4,
Actb, Themis2, Ythdc1, Fyb1, Ivns1abp, Sh3bgrl3, Ywhae, Neat1, Ubr4, Map3k1, Gm13430, LOC381765, Nlrc5, Hmgn2-ps1, Actg1, Rps20, Retreg1, Pilrb1, H2-Eb1, Gm2a, Havcr2, Sun2, Tmem131, Ppia, Tpt1,
Btg1, Gvin1, Ewsr1, Gm8221, Hnrnpa2b1, D2Ertd612e, Gm4076, Mknk2, Slc39a1, Srgn, Pan3, Tmem198b, Atp6ap2, B4galt1, Slc25a20, Dusp1, H2-DMb2, Rab7, Errfi1, Tpm3, Hnrnpu, Pram1, A130001G05Rik, Apobr, Tmed2,
Kcnk6, H2bc4, Rap1b, Mtmr6, Tprg1l, Prr13, Cd74, Vim, Plekhg2, Pkm, Akr1a1, Jak2, Pgk1, Cnn2, Capza1, H2-Ab1, Gramd2b, Pim1, Morf4l2

Set: Tlr5 KO mouse GSE5113 sample 921
Study: GSE5113
